# CPC008 VCAP 24H-ncgc00180994-01-10.0

Organism: Homo sapiens
Source: Enrichr library LINCS L1000 Chem Pert
Set type: genes differentially expressed after treatment with a drug or compound
Resource: https://clue.io/

Up-regulated or higher (27):
NAXD, ANGPT2, CRK, HOOK2, CCDC40, CA12, CACYBP, MSH6, ABCA6, GHR, CHRDL1, ARHGAP28, ITFG1, CORO1A, AP3S2, GNB5, PRY, CASQ2, CCDC33, CBFA2T2, DHX9, ATP6V0E1, KBTBD11, KHDRBS3, NOTCH1,
FOXG1, RPL39L

Down-regulated or lower (2):
- FBLN1 (fibulin 1)
- HNRNPH2 (heterogeneous nuclear ribonucleoprotein H2)
